# SPPL3

Organism: Homo sapiens
Source: Harmonizome dataset CM4AI KOLF21J CRISPRi Gene Perturbation Atlas
Set type: gene perturbation
Association: gene-gene perturbation associations by differential expression of gene A following perturbation of gene B
Measurement: gene expression by RNA-seq

signal peptide peptidase like 3.  (NCBI Entrez Gene Database, 121665)

Increased expression (329):
APCDD1, FGF13, LCP2, SUV39H1, ZNF177, GRID1, NEIL1, SCN1B, EBF2, ZC3H12A, TMEM190, MUC4, ARMCX6, BMPER, USH1C, CNTN5, SLC14A1, LYG2, NCR3LG1, CRYAB, IL20RB, IFIH1, FAM24B, USF1, HCK,
USP2, CCNP, PYY, CD101, CCDC33, CLXN, ZNG1F, GIPR, ZNF266, MTLN, IL11RA, ALK, CHRND, SIK1, SCN2A, SERPINA10, LRRTM2, SLC37A2, PON1, CD7, ABCC9, DNMT3B, SOX13, SEC61G, WEE2,
GJA3, RPH3A, XPNPEP2, ITIH4, PLEKHG7, C19orf73, SP6, ABCC3, COL20A1, CDK17, CELF3, RTN4IP1, ARHGAP31, OFD1, ZPBP2, PLXNB3, MS4A15, FBLN7, SLC5A12, RAPSN, OR1L6, OXTR, ZNF554, SYCP3, CPB2,
PNMA6A, XPNPEP3, PCDHB9, ALPK2, CRYGN, LRRC61, TNFSF15, PDZD7, CCDC63, F2, ACCS, BMP8B, C1orf146, SPDYE8, H1-6, GPAT3, ELFN2, LINGO2, EFNB1, EIF4B, PNLIPRP1, UBN1, VN1R1, KRT86, ZC3H11C,
CSGALNACT1, DOK2, MYL10, GPR37L1, CFAP65, H3-3A, SPDYE12, SMIM43, CLTRN, H3C4, TMEM272, SPDYE10, CHCT1, TAFA3, JAML, AJM1, INKA1, SPACA9, MATCAP2, ABITRAM, BCLAF3, FASTKD1, ARL14EPL, CCND2, MSX1,
SLC22A25, MAL, BBS5, CCR6, LCAT, ITK, TEX101, SLC25A16, TNFSF13B, PTPRU, ACHE, IL15RA, RAB44, ACOT1, OR2AT4, TFEB, GATA3, LTA, ASIC4, HAL, TIMD4, C2, MTMR11, ORC5, MS4A13,
FAM186B, SCN7A, LZTS1, BARHL1, CCK, SLC9A2, SLC4A11, NWD1, ZNF365, CALHM2, POLR3H, TPSB2, ABTB1, SLC11A1, CD53, CD52, TNNI3K, CBX3, MAMLD1, TNFRSF25, HSD17B3, NDNF, NFATC4, IMMP2L, WFDC8,
GOLGA6C, SLC7A9, PCDHGB5, TFAP2E, CCL27, NEUROG1, KCNK7, BRDT, PAMR1, EXTL1, CDH22, DQX1, RSPH10B2, AQP4, RTBDN, KLF5, KLHL41, SLC45A1, SST, CCNI2, PFN4, LDLRAD2, RASA4, CITED1, GPR149,
BHMT, TM4SF18, PCSK2, EOMES, SLC17A6, PHAX, SNAP91, BTG4, RAD9B, FLRT3, CD27, YBX1, LRRC19, SAMD7, LRP1, ABCB4, ABCB5, MESP1, ITGB7, RBM24, MORN5, PDCD1LG2, GDPD5, NTN5, FANCC,
DND1, IDI2, ITGA4, DUSP26, TGM2, ZNF404, SLITRK3, STOML3, TMEM81, COCH, ZNF648, PRSS50, NEUROD1, CDC14A, GTF2A2, CIB3, MSL3, PADI1, SYTL3, OXER1, TICAM1, PADI3, SHISA3, SPINT4, CLASP1,
MNX1, PRSS27, SGCZ, CNTN2, TDP1, HTR2A, PHOSPHO1, DCAF12L1, NPW, TOMM40L, FBRS, SLC24A4, MMRN2, R3HDML, GRIA3, RBP7, CMTM2, HSF5, TACC3, NDUFAF2, SCPEP1, ZDHHC14, TRAPPC1, ZCRB1, GRM8,
AARS2, THBS4, GBA2, IRS1, CRISPLD1, NRXN1, PSMF1, SRRM4, CAPRIN2, QARS1, VCL, MMP2, SPAST, SH3BP4, ATP6V0E1, ALDH7A1, PDE12, GORASP1, NAV2, TAF4, TAF3, FOXN3, IGFBP5, DMGDH, NPRL2,
EIF2B3, HAGHL, MNMIP1, ST6GALNAC3, ANKS6, ZFP69B, PITPNA, SLC71A2, DBNDD2, CDA, TMSB4X, FNIP1, ZNF593, LYN, ITGAV, LDAH, MAP1LC3B, PAF1, MATR3, SEC13, PLPP1, MALT1, YIPF2, GLIS3, KIF17,
MMP9, RIOX2, NECAB1, ZNF420

Decreased expression (200):
OGFR, HECA, CNIH2, KCTD18, PKD1L2, ETFRF1, SIPA1L3, ZNF790, TONSL, ENKD1, CACHD1, TAF11, PGAP3, E4F1, KCNK17, GALNT16, BOD1, HILPDA, NUBP1, TFAP2C, CASP8, SACM1L, NAMPT, HDLBP, PLEKHA4,
FZD2, PRCP, IFT57, ROBO3, EIF5, DDR1, DSG2, KIF24, ZBTB40, ERN1, GRIN2A, MAP2K7, GORASP2, SLC25A3, HIRIP3, ELMO1, ANKRD29, FUCA2, ZNF93, XPO6, PLSCR4, SNTA1, ANKRD30BL, CD72, ZNF143,
LTA4H, C13orf42, COPS6, EDARADD, GM2A, EIF4EBP1, IGSF9B, FNDC10, CAMKK1, SOCS7, TCTN3, FAM222A, GINS1, ESYT1, SERINC1, GRK6, HDAC11, CCDC136, CDH2, STK40, WDR54, UBR4, FEN1, NPDC1, ZNF114,
SORCS2, DENND2C, GSTM4, ADAM32, NCF2, SOX10, PARS2, USP5, PANX2, OLFM3, ZFTRAF1, DCPH1, TIMELESS, TAFA1, ASB2, PLEKHA2, PIWIL2, ANO1, CLSTN3, ADAMTS5, PPP2R5C, KIRREL2, GPSM3, ZNF283, HSD11B1L,
KBTBD11, GHRHR, SLC26A3, KCND3, PPP1R42, DACH1, SLC16A14, ABCC11, ACSL1, VASN, CUTA, SDCBP2, FAM43A, ARMC5, NFIL3, CA7, PSMB9, MAGEE1, RARA, C11orf98, SIT1, NLRC4, CLIC6, ARHGAP27, EBF1,
CABP1, PTPRZ1, UGT3A1, ZKSCAN7, IFI16, PCDHGA1, DSC3, ABHD12B, LIF, TEX22, CEND1, SDR42E1, MYO15A, PLAC1, TAPBPL, SERPINB4, C6orf136, TOM1L2, RHBDL1, CCDC73, NANOGP8, FUT1, PSD4, CA10, IDUA,
AOX1, DPPA2, FAM229A, DSCAM, CFAP57, MCOLN3, CLCN1, TUFT1, CRYGS, RHOV, HAS2, COL5A3, TMEM217, IKZF3, GHR, ABCD1, ADRA1D, ZFYVE19, SSPN, LZTFL1, FAM3A, PLEKHB2, ABCC1, RFC1, ANK3,
BLTP2, ERG28, LRP4, CD9, HDDC3, TOR2A, NUMBL, ATP5MF, EIF2AK3, PRKRA, NID1, ZNF764, CCR5AS, SLC1A5, FZD4, SETD3, TNFRSF12A, SF3B4, FAM20B, SETMAR, SPTSSB, PHF21A, B3GAT3, KDM3B, PPM1E
